Set: Dysregulates Neighboring Galnt17 Auts2 GSE132684 6
Species: Mus musculus
Database: Enrichr library RNAseq Automatic GEO Signatures Mouse
Study: GSE132684
Set type: genes differentially expressed between conditions of a GEO RNA-seq study

Up-regulated or higher (250):
6430548M08Rik, Aatk, Abca2, Abca7, Abca8b, Abcb9, Abhd8, Acbd4, Ache, Acp6, Adam15, Adamts10, Adcy9, Adora1, Aifm3, Ak1, Aldoc, Ampd2, Dao, Aopep, Aplp1, Appl2, Aqp6, Arhgap23, Arhgef17,
Bcl2l2, Bhlhe40, Ca11, Ca2, Camk1, Camkk1, Cbx7, Ccdc120, Ccdc85b, Ccdc9b, Cdc42bpg, Cdc42ep1, Cerk, Chpf, Cmtm5, Cnnm1, Cntnap1, Comp, Crtam, Csrp1, Ctsb, Ctxn3, Cyth1, Dab2ip, Dbp,
Dennd4b, Dennd6b, Dgkq, Dnajb2, Dnajc27, Dpp7, Eef1a2, Eeig1, Eml3, Eno1, Nbl1, Ephx1, Esrra, Etl4, Exph5, Faap20, Fads6, Faim2, Fbxl16, Fbxo2, Fez2, Fgfr1, Flywch1, Fxyd1, Gabrd,
Garem2, Gga3, Gls2, Gm10177, GM10800, Gm20683, Gm6565, Got1, Gpd1, Gprc5b, Grin2c, Gstm1, Gstp1, Hapln4, Hcn2, Hes3, Hhatl, Hrh1, Icmt, Ifit3, Ifitm10, Il11ra1, Inpp5j, Itgb4, Itgb5,
Itih3, Itm2c, Itpkb, Jade2, Josd2, Kank2, Kcng4, Kcnj9, Kcnq2, Kcnt1, Kctd2, Klhl33, Klk6, Ldhd, Lgi3, Lgi4, Lrig1, Lrtm2, Ltbp3, Ltk, Macrod1, Man2a2, Map4k2, Mapk11, Mapk12,
Lpcat4, Megf8, Metrn, Mib2, Mical2, Mif4gd, Mmp17, Mroh1, mt-Co2, Mt3, Psap, Nat8l, Ncdn, Ndrg1, Neurl1a, Nfe2l1, Nkx6-2, Arc, Npr2, Nptx1, Nr1d1, Ntsr2, Oplah, Pacsin3, Panx2,
Paqr6, Paqr7, Patj, Pcsk1n, Peg3, Peli3, Pex5l, Pex6, Pfkm, Pgam1-ps2, Pgap6, Phf1, Pink1, Pip4k2c, Pitpnm1, Pitpnm3, Plch2, Plec, Plekhb1, Plk5, Pltp, Plvap, Pnkd, Ppip5k1, Prkar1b,
Prkcz, Pkd1, Prr18, Prxl2b, Psd, Pygm, Qdpr, Rab11fip5, Rab37, Ramp3, Rap1gap, Rap1gap2, Rasgef1a, Rec8, Retreg2, Rims3, Rnf112, Rnf123, Rnf208, Rorc, Rps6ka4, Rps7, S100b, Cabp1, Scn1b,
Scn2b, Scn4b, Scx, Sdc1, Sema7a, Serpinb1a, Sh2b3, Sh3bgr, Sh3glb2, Sipa1l1, Slc16a11, Slc25a22, Slc25a29, Slc39a3, Slc4a3, Slc6a17, Smg1, Snph, Speg, Spns2, Srebf1, Ssh3, St6galnac6, Stac2, Stap2,
Svop, Syde1, TAZ, Tef, Tesc, Tmem109, Tmem151a, Tmem25, Tmem59l, Tnfsf12, Tnk2, Tom1l2, Tpra1, Trabd, Trim32, Tspan17, Tubgcp6, Tyro3, Uba52rt, Vamp1, Vwa7, Ypel3, Ypel4, Zbtb4, Zfp692

Down-regulated or lower (250):
9330159F19Rik, 9930111J21Rik2, A830018L16Rik, Actb, Adam10, Adamts18, AF529169, Akap5, Akap9, Ankrd12, Anp32a, Apc, Ark2c, Arrdc4, Asxl3, Atp2b1, Atrx, B3galt2, Basp1, BC005561, Bhlhe22, Bicd1, Bmpr2, Brwd3, C77370,
Cacna2d1, Cacng4, Cask, Casp3, Ccar1, Ccdc88a, Ccnd2, Cd24a, Cd47, Cd9, Cdh13, Cdkn1a, Celf2, Cemip, Chl1, Cilk1, Cmip, Csde1, Csmd2, Csnk1g1, Cspp1, Cxadr, Cyp51, Cyria, D430019H16Rik,
D430041D05Rik, Dact1, Dbn1, Dclk2, Dcx, Ddx3y, Dip2b, Dock11, Dpysl2, Dpysl3, Dynll1, Dynlt1b, Egfr, Eif2s3y, Elavl2, Elavl4, Elovl2, Elovl4, Elovl6, Enc1, Enpp6, Epha3, Eps8, Erbb4, Exoc5,
Ezh2, Fabp7, Fam184b, Fbn1, Fgd4, Fmnl2, Fnbp1l, Foxn2, Frmd4a, Gab1, Gas2l3, Gatad2b, Glce, Glra2, Gm10297, Gm17132, GM21750, GM21962, Gm28661, Gm37515, Gm42785, Gm42927, Gm45038, Gm45062, Gng12,
Gng2, Golm2, Gpr17, Grin2b, Grm5, H3f3a, Hccs, Hdac2, Hmgb2, Hmgb3, Hmgcs1, Hmgn1, Homer2, Idh1, Igsf10, Igsf3, Itgb1, Jarid2, Kcnb2, Kcnk2, Kdm5d, Klf3, Lcorl, Lin7c, Lrp8,
Lrrc8a, Lrrtm2, Lzts1, Map1b, Map2, Map3k1, Mapre1, Ebf3, Marcks, Marcksl1, Mbtd1, Mex3a, Mmp16, Mpzl1, mt-Nd3, Mtss1, Myef2, Myo10, N4bp2, Nasp, Nav1, Nav3, Ncam1, Ncan, Necab2,
Nectin3, Neurl1b, Nfia, Nfib, Nfyb, Nhlh2, Nhsl1, Nid1, Nkd1, Nol4, Nrk, Nsg2, Ntn4, Nyap2, Oprl1, Optn, Pabpc1, Panx1, Pbrm1, Pdcd4, Pde3a, Pdzrn3, Peli1, Peli2, Phf14,
Plcb1, Plppr1, Plppr4, Ppp1r14c, Pten, Ptma, Ptn, Ptprj, Purb, Raph1, Rc3h2, Reep3, Rhbdf2, Rimklb, Rassf4, Rnf2, Robo2, Rora, Rpl41, Rps6ka3, Rps7-ps3, Rras2, Satb1, Scn3b, Secisbp2l,
Sema3a, Sema3d, Sema6a, Serbp1, Sfpq, Shisal1, Slc17a6, Smc4, Smpd3, Snca, Socs2, Sox11, Sox4, Spast, Sqle, Stmn2, Stx1a, Synpr, Tanc2, Taok1, Tbc1d16, Tcf4, Tdg-ps2, Tet1, Tmeff1,
Tmsb10, Tmtc2, Tnr, Top1, Top2b, Trp53inp1, Tspan2, Txnip, Ube3a, Uba52, Ubxn7, Unc5c, Usp29, Uty, Vash2, Ybx1, Zbtb20, Zfp266, Zfp329, Zfp451, Zfp57, Zfp711, Zfp945, Zic4, Zic5
